MGS362 Human adult quad type2 diabetes v type2 diabetes first degree relatives E-MEXP-2559
Homo sapiens, Enrichr library SysMyo Muscle Gene Sets

Study: E-MEXP-2559
Set type: genes differentially expressed in disease samples or models against controls
Resource: http://sys-myo.rhcloud.com/

Down-regulated or lower (141):
- GRK1 (G protein-coupled receptor kinase 1)
- NUAK1 (NUAK family kinase 1)
- RP13-39P12.3
- SLC25A13 (solute carrier family 25 member 13)
- USP9X (ubiquitin specific peptidase 9 X-linked)
- CCSER2 (coiled-coil serine rich protein 2)
- PHF20 (PHD finger protein 20)
- BCL2 (BCL2 apoptosis regulator)
- RBM8B (RNA binding motif protein 8B (pseudogene))
- TBC1D8 (TBC1 domain family member 8)
- FOXO3 (forkhead box O3)
- DST (dystonin)
- EIF3A (eukaryotic translation initiation factor 3 subunit A)
- CLIC5 (CLIC family member 5)
- SENP2 (SUMO specific peptidase 2)
- POLG (DNA polymerase gamma, catalytic subunit)
- QTMAN (queuosine-tRNA mannosyltransferase)
- CENATAC (centrosomal AT-AC splicing factor)
- DYNC1H1 (dynein cytoplasmic 1 heavy chain 1)
- CMYA5 (cardiomyopathy associated 5)
- IPMK (inositol polyphosphate multikinase)
- SFPQ (splicing factor proline and glutamine rich)
- RGS5 (regulator of G protein signaling 5)
- GABARAPL1 (GABA type A receptor associated protein like 1)
- METTL21EP (methyltransferase like 21E, pseudogene)
- BRPF1 (bromodomain and PHD finger containing 1)
- IRS2 (insulin receptor substrate 2)
- KIF1C (kinesin family member 1C)
- ANXA6 (annexin A6)
- CLIP1 (CAP-Gly domain containing linker protein 1)
- H2BC10 (H2B clustered histone 10)
- MYOM1 (myomesin 1)
- RMND5A (required for meiotic nuclear division 5 homolog A)
- USP47 (ubiquitin specific peptidase 47)
- USP34 (ubiquitin specific peptidase 34)
- SENP1 (SUMO specific peptidase 1)
- GOLGA4 (golgin A4)
- OTUD7B (OTU deubiquitinase 7B)
- SRSF5 (serine and arginine rich splicing factor 5)
- KPNA1 (karyopherin subunit alpha 1)
- TENT4A (terminal nucleotidyltransferase 4A)
- JPH1 (junctophilin 1)
- RBM6 (RNA binding motif protein 6)
- LSM14A (LSM14A mRNA processing body assembly factor)
- HES1 (hes family bHLH transcription factor 1)
- DCAF5 (DDB1 and CUL4 associated factor 5)
- IPO5 (importin 5)
- CDV3 (CDV3 homolog)
- MCL1 (MCL1 apoptosis regulator, BCL2 family member)
- NEB (nebulin)
- ATP2B2 (ATPase plasma membrane Ca2+ transporting 2)
- NSMAF (neutral sphingomyelinase activation associated factor)
- IK (IK cytokine)
- AKAP6 (A-kinase anchoring protein 6)
- AHSA1 (activator of HSP90 ATPase activity 1)
- GPATCH2L (G-patch domain containing 2 like)
- SYNM (synemin)
- NRDC (nardilysin convertase)
- IDE (insulin degrading enzyme)
- UBAP2 (ubiquitin associated protein 2)
- ARID5A (AT-rich interaction domain 5A)
- RP11-150O12.3
- ZHX3 (zinc fingers and homeoboxes 3)
- SETBP1 (SET binding protein 1)
- FBXW11 (F-box and WD repeat domain containing 11)
- TAB2 (TGF-beta activated kinase 1 (MAP3K7) binding protein 2)
- SETD2 (SET domain containing 2, histone lysine methyltransferase)
- BCL6 (BCL6 transcription repressor)
- CACNA2D1 (calcium voltage-gated channel auxiliary subunit alpha2delta 1)
- PTPN11 (protein tyrosine phosphatase non-receptor type 11)
- MYH2 (myosin heavy chain 2)
- PDE7A (phosphodiesterase 7A)
- ADGRD2 (adhesion G protein-coupled receptor D2)
- FYCO1 (FYVE and coiled-coil domain autophagy adaptor 1)
- IARS1 (isoleucyl-tRNA synthetase 1)
- PPP1R3C (protein phosphatase 1 regulatory subunit 3C)
- GSPT1 (G1 to S phase transition 1)
- TTN (titin)
- MEGF8 (multiple EGF like domains 8)
- ZBTB16 (zinc finger and BTB domain containing 16)
- GSK3B (glycogen synthase kinase 3 beta)
- LRRFIP2 (LRR binding FLII interacting protein 2)
- EXOC6B (exocyst complex component 6B)
- NEAT1 (nuclear paraspeckle assembly transcript 1)
- AKAP13 (A-kinase anchoring protein 13)
- FZD7 (frizzled class receptor 7)
- ZC3H4 (zinc finger CCCH-type containing 4)
- ZRANB1 (zinc finger RANBP2-type containing 1)
- MEF2C (myocyte enhancer factor 2C)
- INSYN1-AS1 (INSYN1 antisense RNA 1)
- IFT54 (intraflagellar transport 54)
- NEK9 (NIMA related kinase 9)
- FBXO40 (F-box protein 40)
- ARID1B (AT-rich interaction domain 1B)
- LONRF2 (LON peptidase N-terminal domain and ring finger 2)
- BRD1 (bromodomain containing 1)
- RAPGEF2 (Rap guanine nucleotide exchange factor 2)
- TRIM63 (tripartite motif containing 63)
- FBXO32 (F-box protein 32)
- ACTN2 (actinin alpha 2)
- PRKCQ (protein kinase C theta)
- HSPA9 (heat shock protein family A (Hsp70) member 9)
- CRYBG3 (crystallin beta-gamma domain containing 3)
- RP11-434B12.1
- FEM1A (fem-1 homolog A)
- IL17RE (interleukin 17 receptor E)
- ZNF41 (zinc finger protein 41)
- ZBTB44 (zinc finger and BTB domain containing 44)
- NEXN (nexilin F-actin binding protein)
- SVIL (supervillin)
- RABEP1 (rabaptin, RAB GTPase binding effector protein 1)
- THRAP3 (thyroid hormone receptor associated protein 3)
- MYPN (myopalladin)
- PIK3CB (phosphatidylinositol-4,5-bisphosphate 3-kinase catalytic subunit beta)
- DUOXA2 (dual oxidase maturation factor 2)
- RPL14 (ribosomal protein L14)
- UPF2 (UPF2 regulator of nonsense mediated mRNA decay)
- USP24 (ubiquitin specific peptidase 24)
- MYOM2 (myomesin 2)
- PHKA1 (phosphorylase kinase regulatory subunit alpha 1)
- ALPK3 (alpha kinase 3)
- TBX15 (T-box transcription factor 15)
- GPBP1L1 (GC-rich promoter binding protein 1 like 1)
- SRSF1 (serine and arginine rich splicing factor 1)
- HECTD1 (HECT domain E3 ubiquitin protein ligase 1)
- SESN1 (sestrin 1)
- DMD (dystrophin)
- KDM1A (lysine demethylase 1A)
- PITRM1 (pitrilysin metallopeptidase 1)
- DCAF1 (DDB1 and CUL4 associated factor 1)
- TMEM184B (transmembrane protein 184B)
- KIF1B (kinesin family member 1B)
- MAP4K4 (mitogen-activated protein kinase kinase kinase kinase 4)
- KCNA7 (potassium voltage-gated channel subfamily A member 7)
- HNRNPF (heterogeneous nuclear ribonucleoprotein F)
- PPARD (peroxisome proliferator activated receptor delta)
- USP25 (ubiquitin specific peptidase 25)
- HIVEP2 (HIVEP zinc finger 2)
- RP11-164P12.5
- BCOR (BCL6 corepressor)
- CARS1 (cysteinyl-tRNA synthetase 1)
